Organism: Homo sapiens
Source: Harmonizome dataset CM4AI KOLF21J CRISPRi Gene Perturbation Atlas
Set type: gene perturbation
Association: gene-gene perturbation associations by differential expression of gene A following perturbation of gene B
Measurement: gene expression by RNA-seq

Increased expression (239):
TAS2R30, PCDHGB3, APLN, SH2D7, NME8, SKOR1, GJB4, CEP295NL, TLX2, MYOM3, PECAM1, SYNPO2L, HGD, WEE2, SLFN11, MAP3K7CL, FAM167A, COLEC10, CELF3, SCGB3A1, TRIM15, GLUD2, PCDHB9, KCNRG, SLC39A5,
HAS1, EMCN, SGCA, SGCG, CCDC87, CHTF8, MMRN1, MRGPRX3, IRX5, SGK2, CEACAM20, CLCF1, RTP4, F7, TDRD6, LRRC10B, KHDC3L, FABP12, NUDT18, LONRF3, CRYGA, AIPL1, LOC105378220, TNMD, OR2A25,
SPMIP7, IFIT1B, WDR64, MYEOV, SPATA25, IMPG1, ABCA9, PRDM6, CSAG2, RNF183, TUBA4A, TMPRSS6, CYP2C9, C8orf90, TEKTIP1, GUCY1A1, GOLGA6L7, AVPR1B, GPX6, CD300LF, PKD2L1, C20orf202, SLC2A5, LTK, LTB,
TMEM119, SH3TC1, C1orf162, MAL, MAG, DAO, VSX2, CFAP99, GGTLC2, COX7A1, SOX21, PRR18, WDPCP, ABHD15, PGA3, C6, MTMR11, PLB1, RGS21, CELA2A, CDKN2A, EXOC3L1, PRR4, LOC390937, CMTM5,
NANOGNB, CYP2A6, WFDC8, KCNF1, PCDHGA3, PCDHGA2, LMOD2, MUC17, PKIB, DEFB107B, AQP9, PLA2G4D, ESAM, APOF, PCDHGB4, PCDHGB5, PCDHGB2, A3GALT2, NLRC3, CSTA, DSC1, TEKT2, PPP1R14D, NKX6-3, CAPSL,
CXorf49C, CNGB1, TMEM255A, SRD5A2, GOLGA8M, CCDC178, SIDT1, ORM2, PRSS38, ANKS4B, P2RX2, KLK15, KLK14, TMEM132D, LRRC15, SAMD5, HLA-DQA1, NT5DC4, ITGAD, FCN3, PRND, TBC1D28, TMEM156, LYZL1, TRIM29,
STMND1, EPX, MSLN, TYRP1, SLC7A4, HHIPL2, ANGPTL6, CHRM4, DEFB134, TMEM86B, PRSS55, KLHDC1, TGM2, TULP3, INSL3, PKD1L1, APOB, CPTP, LAMB1, ASB1, NETO1, CPT2, SOS1, MAD1L1, ACACA,
NIPSNAP2, CAB39, SORBS1, VWC2, BMERB1, PDE4D, ZNF490, ZNF346, GCKR, SH3YL1, PROKR2, H6PD, FKBP5, DNAAF3, SNF8, CHAD, SEMA4D, PBX3, TBX22, ACIN1, FZD9, PGM5, DPH7, RNF41, CKB,
HTRA3, RASA4B, PLEKHA5, CPSF2, KLHL20, CDCA7L, TEAD1, CDK5RAP2, GNMT, TAMM41, DAPK2, ZFP91, TIPRL, CTNS, ALDH16A1, SLC12A4, HERC6, SFRP1, LHFPL2, ZC3H3, LIME1, TMEM204, RGS11, SHD, DNAH1,
EFTUD2, ARL15, UBE2B, OMD, KCNH1, SYDE1, CDC73, LARP1, TENM1, SH2B2, ID4, RHBDF2, TMEM8B, GCAT

Decreased expression (120):
AGBL4, AADACL4, MOCS2, SCOC, PON1, ECEL1, AQP3, TMEM171, EFCAB9, SFXN3, ADAMTSL2, PARP10, FRMPD1, ZNF804A, TRAF3IP3, RASSF5, IZUMO1, PCDHB14, GABRR2, HCLS1, PLAAT4, DMRT2, SCNN1D, GPR34, RPL9,
SLC5A12, METTL23, PABIR2, SPN, RPP38, PPA1, MAN1A1, HYDIN, MSR1, YWHAH, PACS1, VAPA, RER1, PPP1R11, MRPL47, FIS1, RGS20, GIP, MAP3K20, NFATC4, WDR36, RPS4X, LPCAT2, CFL1, F11,
SDAD1, RCN3, NACA, PDCL3, MUC3A, CFAP91, CYP1B1, CDHR1, FHL1, PXMP2, ZNF696, PSMA2, TMEM208, PFDN5, UBL3, PSEN2, PPP1R3D, SLC3A1, ADAMTS7, TTC8, SLC7A2, WNT3, KCNJ11, VSTM2B, SNPH,
MRPL54, RNASE4, MORN4, DTX4, MAPK1, ARLN, PATZ1, SLC5A2, ZNF468, SPATA32, TMEM74B, MFNG, PREX1, COL12A1, ABHD6, ABI1, HLCS, CDC50B, EPM2A, OSBPL11, PELI3, SNRPF, UXT, SNX4, IFNAR2,
ADAT1, RBM5, ZDHHC22, RHNO1, GPR19, CREG1, TNFRSF10B, TMED9, CCDC102B, MINDY2, PLOD3, POU6F2, C4orf46, ACVR2B, UNC79, ATP6V1A, BTBD17, TMEM92, FBXO8, HDAC3

Set: H2AC7
H2A clustered histone 7 (NCBI Entrez Gene Database, 3013)
